# AA-13-FM86_1uM

Organism: Homo sapiens
Source: Harmonizome dataset NIBR DRUG-seq U2OS MoA Box Gene Expression Profiles
Set type: drug perturbation
Association: gene-drug perturbation associations by differential expression of gene following drug perturbation
Measurement: gene expression by RNA-seq

Dose=1uM, Alagebrium (Novartis, 216305)

Increased expression (1):
NME1-NME2

Link: https://pubchem.ncbi.nlm.nih.gov/compound/216305
